Gene set: Imiquimod (maleate)_LoVo
Species: Homo sapiens
Database: Harmonizome dataset Tahoe Therapeutics Tahoe 100M Perturbation Atlas
Description: Imiquimod (maleate) perturbation in LoVo cell line (Tahoe Therapeutics)
Set type: drug perturbation
Association: gene-drug perturbation associations by differential expression of gene following drug perturbation
Measurement: gene expression by RNA-seq

Increased expression (100):
EPS8, MDM2, FAT1, GOLGA4, HSP90B1, PRELID2, DSCAM, BTBD9, RPL3, RNF145, KMT2C, AKAP9, PPFIBP1, RPL4, COG5, SHROOM3, ZFAND3, TRIM2, MON2, NPM1, GCNT3, FOXO1, SLCO1B3, ITGA6, TXNRD1,
MED13L, GFPT1, PDE4D, AKAP13, ETNK1, TMTC2, HNRNPA1, SLC7A11, ARIH1, CCPG1, TBC1D8, EEF1A1, SETD5, RFX3, PTEN, PTPRR, NKTR, BIRC6, PKP2, ARHGAP29, ARHGAP26, HSP90AB1, GARS1, ZFC3H1, EXT1,
SOS1, ZNF292, SEC31A, ABHD17C, PAN3, FLNB, MYO6, EREG, CSTPP1, FGD4, ATXN1, MGAT5, EEF2, TTC3, PRAG1, UGT1A6, AP3B1, COPA, RBPJ, EIF4B, SBF2, ANKRD11, FNDC3B, TAF15, TAS2R14,
NOS1AP, ANKRD17, RAD51B, EXOC4, ASCC3, NF1, TCF12, PTPRK, USP3, TNFRSF10B, USP34, UBA6, CDK19, PHLPP1, CTNND1, SEC24D, TNFRSF21, NBAS, FBXW7, GPRC5A, SND1, RAP1B, MKLN1, KCNK1, WWC1

Decreased expression (100):
TPT1, RPLP1, CD55, RPS6, RPL35A, F3, RPS19, HSP90AA1, RPS8, CEACAM5, RPL34, TMSB10, RPL31, EZR, IL1RAPL1, PKM, HLA-B, IFI6, ACTG1, RPL36, RPL38, NPSR1, RPLP2, RPS25, RPL12,
LOC112694756, RPS29, PTMA, RPL23, RPL9, DNAJA1, KLF5, RIGI, RPS27, RPS24, RPL37A, RPL26, MX1, PARP14, RPS14, S100A10, RPLP0, KRT18, RPL8, LGR5, ZC3HAV1, RPS23, CALM1, KRT19, RPL37,
ITGB4, IFITM3, JUN, TPM4, RPS11, RPL19, SP100, FERMT1, ISG15, SERPINB5, RPS13, RPL32, RACK1, DSG2, IFI27, XAF1, RPS20, CEACAM6, RPS27A, SEMA4B, RPS12, FRMD5, VDAC1, RPL35, OAS3,
GAPDH, RPL36A, EIF5B, CCND1, RNF213, S100A6, FUS, DDX60L, ST13, ZFP36L2, EGR1, PIK3AP1, MYH14, CLDN4, RPS3, HLA-A, RPL28, S100A9, S100A11, INHBA, STAT1, IFIH1, DDX5, OAS1, EIF2AK2
